# CPC007 HT29 6H-BRD-K60870698-10.0

Organism: Homo sapiens
Source: Enrichr library LINCS L1000 Chem Pert
Set type: genes differentially expressed after treatment with a drug or compound
Resource: https://clue.io/

Up-regulated or higher (132):
- JPT2 (Jupiter microtubule associated homolog 2)
- FBXL12 (F-box and leucine rich repeat protein 12)
- KLK3 (kallikrein related peptidase 3)
- ADAMTS7 (ADAM metallopeptidase with thrombospondin type 1 motif 7)
- PRCP (prolylcarboxypeptidase)
- C11orf71 (chromosome 11 open reading frame 71)
- EP300 (EP300 lysine acetyltransferase)
- PTK2B (protein tyrosine kinase 2 beta)
- PNLIPRP2 (pancreatic lipase related protein 2 (gene/pseudogene))
- BMP10 (bone morphogenetic protein 10)
- GTF2H3 (general transcription factor IIH subunit 3)
- ERLIN1 (ER lipid raft associated 1)
- LDB1 (LIM domain binding 1)
- UBE2C (ubiquitin conjugating enzyme E2 C)
- STX1A (syntaxin 1A)
- COLGALT2 (collagen beta(1-O)galactosyltransferase 2)
- HNF4G (hepatocyte nuclear factor 4 gamma)
- ASRGL1 (asparaginase and isoaspartyl peptidase 1)
- ANKRA2 (ankyrin repeat family A member 2)
- BCL2L14 (BCL2 like 14)
- APEH (acylaminoacyl-peptide hydrolase)
- PLCE1 (phospholipase C epsilon 1)
- NOTCH1 (notch receptor 1)
- ARHGAP35 (Rho GTPase activating protein 35)
- GHR (growth hormone receptor)
- YJU2 (YJU2 splicing factor homolog)
- ADCY2 (adenylate cyclase 2)
- APBA1 (amyloid beta precursor protein binding family A member 1)
- CFH (complement factor H)
- ANXA4 (annexin A4)
- SYNGR3 (synaptogyrin 3)
- HLF (HLF transcription factor, PAR bZIP family member)
- TCERG1 (transcription elongation regulator 1)
- MNAT1 (MNAT1 component of CDK activating kinase)
- DCAF11 (DDB1 and CUL4 associated factor 11)
- COQ8A (coenzyme Q8A)
- FLJ42627 (uncharacterized LOC645644)
- DAP (death associated protein)
- TANK (TRAF family member associated NFKB activator)
- PMM2 (phosphomannomutase 2)
- UTP14A (UTP14A small subunit processome component)
- DYNLT1 (dynein light chain Tctex-type 1)
- AASS (aminoadipate-semialdehyde synthase)
- CARMIL1 (capping protein regulator and myosin 1 linker 1)
- CCR9 (C-C motif chemokine receptor 9)
- GPR22 (G protein-coupled receptor 22)
- CYP51A1 (cytochrome P450 family 51 subfamily A member 1)
- ARIH1 (ariadne RBR E3 ubiquitin protein ligase 1)
- BCLAF1 (BCL2 associated transcription factor 1)
- ANKRD12 (ankyrin repeat domain 12)
- APOE (apolipoprotein E)
- ATP11A (ATPase phospholipid transporting 11A)
- ADCYAP1 (adenylate cyclase activating polypeptide 1)
- UBQLN2 (ubiquilin 2)
- HEBP1 (heme binding protein 1)
- REX1BD (required for excision 1-B domain containing)
- ATP6V0E1 (ATPase H+ transporting V0 subunit e1)
- COPZ2 (coat protein complex I subunit zeta 2)
- ZBTB35 (zinc finger and BTB domain containing 35)
- EIF2S2 (eukaryotic translation initiation factor 2 subunit beta)
- DICER1 (dicer 1, ribonuclease III)
- LAP3 (leucine aminopeptidase 3)
- NR2F6 (nuclear receptor subfamily 2 group F member 6)
- MAGOHB (mago homolog B, exon junction complex subunit)
- RNF34 (ring finger protein 34)
- COL1A1 (collagen type I alpha 1 chain)
- FERRY3 (FERRY endosomal RAB5 effector complex subunit 3)
- ATP5F1D (ATP synthase F1 subunit delta)
- SLC14A2 (solute carrier family 14 member 2)
- ARHGAP19 (Rho GTPase activating protein 19)
- AP2S1 (adaptor related protein complex 2 subunit sigma 1)
- VWA7 (von Willebrand factor A domain containing 7)
- RRN3 (RNA polymerase I transcription factor RRN3)
- EPS8 (EGFR pathway substrate 8, signaling adaptor)
- BIRC2 (baculoviral IAP repeat containing 2)
- SNCA (synuclein alpha)
- REG1CP (regenerating family member 1 gamma, pseudogene)
- GADD45B (growth arrest and DNA damage inducible beta)
- RHOV (ras homolog family member V)
- ARHGEF3 (Rho guanine nucleotide exchange factor 3)
- SMC1A (structural maintenance of chromosomes 1A)
- PRKAR1B (protein kinase cAMP-dependent type I regulatory subunit beta)
- ALDH3A1 (aldehyde dehydrogenase 3 family member A1)
- CCDC7 (coiled-coil domain containing 7)
- HEMK1 (HemK methyltransferase 1, mitochondrial release factors N(5)-glutamine)
- GPC1 (glypican 1)
- NKAPD1 (NKAP domain containing 1)
- CCL25 (C-C motif chemokine ligand 25)
- PMPCA (peptidase, mitochondrial processing subunit alpha)
- CDHR1 (cadherin related family member 1)
- HSP90B1 (heat shock protein 90 beta family member 1)
- AKR1B1 (aldo-keto reductase family 1 member B)
- HOMER2 (homer scaffold protein 2)
- CLDN7 (claudin 7)
- ACTL6B (actin like 6B)
- ST3GAL6 (ST3 beta-galactoside alpha-2,3-sialyltransferase 6)
- NPHP4 (nephrocystin 4)
- CD40 (CD40 molecule)
- FAIM (Fas apoptotic inhibitory molecule)
- SLC27A3 (solute carrier family 27 member 3)
- FOXC2 (forkhead box C2)
- EPOR (erythropoietin receptor)
- CACNG5 (calcium voltage-gated channel auxiliary subunit gamma 5)
- ADH5 (alcohol dehydrogenase 5 (class III), chi polypeptide)
- CALU (calumenin)
- EDEM3 (ER degradation enhancing alpha-mannosidase like protein 3)
- STXBP2 (syntaxin binding protein 2)
- REEP5 (receptor accessory protein 5)
- TCP11L1 (t-complex 11 like 1)
- GYS1 (glycogen synthase 1)
- CD44 (CD44 molecule (IN blood group))
- CENPI (centromere protein I)
- IFNGR1 (interferon gamma receptor 1)
- MAIP1 (matrix AAA peptidase interacting protein 1)
- GLP2R (glucagon like peptide 2 receptor)
- AMZ2 (archaelysin family metallopeptidase 2)
- TRIM13 (tripartite motif containing 13)
- LOXL3 (lysyl oxidase like 3)
- ITGB3 (integrin subunit beta 3)
- ACTG1 (actin gamma 1)
- LSM14A (LSM14A mRNA processing body assembly factor)
- WFDC8 (WAP four-disulfide core domain 8)
- CACNG4 (calcium voltage-gated channel auxiliary subunit gamma 4)
- CCDC59 (coiled-coil domain containing 59)
- HSD17B11 (hydroxysteroid 17-beta dehydrogenase 11)
- B9D2 (B9 domain containing 2)
- NPBWR2 (neuropeptides B and W receptor 2)
- CRY2 (cryptochrome circadian regulator 2)
- INVS (inversin)
- TLCD3A (TLC domain containing 3A)
- DNASE2 (deoxyribonuclease 2, lysosomal)
- RBM15B (RNA binding motif protein 15B)

Down-regulated or lower (29):
COPS7B, C2CD2, COPB2, APAF1, HAB1, DLGAP1, DDX3X, PDE4DIP, AAGAB, DFFA, RECK, SKIC2, AFM, CTNNA1, BAIAP3, EED, ATG2B, ARMH3, CYP2E1, SCP2, HROB, EGFR, ASB1, DEGS1, STAT5B,
JMJD6, MAPKAPK2, BEND5, OXCT1
